Organism: Rattus norvegicus
Source: Enrichr library DrugMatrix
Set type: genes differentially expressed in rat or human cells and tissues after a compound
Resource: https://ntp.niehs.nih.gov/drugmatrix/

Up-regulated or higher (281):
Man2c1, Nsdhl, Sar1b, Kat2b, Slc6a12, Klf9, Cyb5a, Ppcs, Nipsnap1, Tmt1a, Fads2, Srd5a1, Gnb1, Ppp1r3c, Pdia3, Hspa5, Fmo3, Slc25a30, Gars1, Hibadh, Ddc, Uqcrc2, Slc10a1, Pigu, Cpb2,
Prph, Cd302, Slc25a25, Apoa5, Acadl, Acp2, Dpp4, Ephx2, Acox2, Rabep1, Cdh17, Nr1h3, RT1-Da, Rnf128, Dstn, Lrpprc, Pnp, Egfr, Cd14, Echdc2, Tubb4b, Cyp1a2, Dync1li2, Pacc1, Pfkfb1,
Plpp3, Hsd3b7, Mtarc1, Cdh1, Slc6a13, Slc39a4, Mtarc2, Acss2, Cmc1, Tsen34, Agxt2, Wbp1l, Tbca, Ephx1, Ivd, Ppif, Dpys, Cd53, Mgst1, Sorbs1, Tbce, Csad, Zdhhc16, RGD1564906, LOC679725,
Vtn, Ltn1, Tspan12, Ubl3, Secisbp2l, Alg5, Cpq, Ugt2b15, Gbe1, Ptpn11, Ehhadh, Bkgd, Cdc42, Cavin3, Cul3, Hp, Eif5, Gnpnat1, Copz1, Cr1l, Slc31a2, LOC120101643, Aldh6a1, Retsat, Sigmar1,
Echs1, Crot, Cela1, Hnrnpk, Gjb1, Fth1, Otc, Msmo1, Tst, Aadac, Idi1, Sptbn1, Alas2, Acox1, RGD1565157, Smim14, Cyp1a1, Serpina10, Nfe2l2, Ceacam1, Cd1d1, Serping1, Iah1, Bckdhb, Cdkn1a,
Slc25a20, Acsl1, Pbld1, Glyatl2, Sdhb, Cpt1a, Acaa1b, Ctsf, Bzw1, Lman1, Txnip, Pitpnb, Nedd4l, Ndufa5, Pccb, Ccl5, Hacl1, Mgat4b, Cyp2e1, Abcb11, Mpnd, Pigr, Magt1, Adh4, Hprt1,
Fetub, Glul, Clec4f, Adi1, Fah, Pgrmc1, Ctss, LOC100910973, Azgp1, St3gal6, Dhtkd1, Gc, Fads1, Sult1a1, Cideb, Yipf1, Ubqln1, Atp5f1a, Man2a1, Kynu, Cxcl9, Kank1, Gstm1, Gsta3, Acadvl, Hadh,
Dynlt3, Aldh3a2, Mrfap1, Apoa1, Tmem97, Slc19a2, Cmpk1, Pold4, Plg, Lyplal1, Isca1, Prlr, Sdhd, Orm1, Ugdh, Pmpca, Selenop, Ndufa10l1, Plbd1, Vkorc1, Rpl39, Nr1h4, Slco2b1, Mpc1, Serpina3m,
Atp6ap2, Mrps16, Gda, Ethe1, Fndc3a, Abat, Gstt3, Ctsc, Rhot1, Serpina3c, C13h1orf115, Cp, Cmbl, Myh9, Cd36, Pcbp1, Slc22a18, Ebp, Marchf6, Ammecr1l, Pxmp2, Decr1, Itih3, Tmbim6, Cxcl12,
Tmem14c, LOC100125365, Cdc50a, Nek7, Cpeb4, C1s, Fbxo9, Rraga, Rnf19a, Slc8a2, Gck, Haao, Scp2, Akr7a3, Smpd1, Mst1, Cyp51, Dio1, Mtpn, Gstt1, Pmvk, Acsl4, Slco1a1, Gne, Kctd6,
Gucy1b2, Chmp5, Pgam1, Mif, Plin3, Hmgcs1, Osbpl9, F10, Slc27a2, HIST1H4B, Nit2, Akr1c14, Cyp2c22, Pon1, Mgmt, Ces1c, Cyp2a2, Akr1d1, Nrep, Stmp1, Srsf5, SULT1C1, Nnt, Slpi, Adh1c,
Lias, Rab11a, Hadhb, Selenbp1, C9

Down-regulated or lower (319):
Abcc6, Acads, Acat1, Adh7, Adora3, Auh, Ahcy, Ak2, Akap17a, Akap4, Akt1, Alb, Amacr, Anapc11, Ang, Aox1, Apcs, Apoc1, Apoe, Arf4, Arf5, As3mt, Asgr1, Asgr2, Aspg,
Tat, Atp1b1, Atp5f1c, Atp5mc1, Atp5mc2, Atp5mc3, Atp5mf, Atp5po, Atp6v0b, Atp6v1f, Avpr1a, Baat, Banf1, Bcas2, Bola1, Bri3, Btf3, C3, C4bpa, C4bpb, C5l1, Ca3, Camk1, Canx, Capn15,
Cbs, Ccl22, Cdo1, Cept1, Chkb, Chst10, Churc1, Cisd1, Cldn3, Clk4, Clta, Col18a1, Comt, Cops9, Cox5a, Cox7b, Creg1, Creld2, Cth, Cxcl1, Cyp2c11, Cyp2c6, Cyp3a18, Cyp3a23-3a1, Cyp3a9,
Cyp7a1, Cyp7b1, Cyp8b1, Dapk1, Dcxr, Depp1, Dgat2, Dlc1, Dmgdh, Dnaja2, Dnase2b, Dohh, Dram2, Dynll2, Eci3, Eef1b2, Eef2, Ei24, Enpp3, Erlin1, Esd, Exosc4, F5, Faap24, Fabp1,
Fbp1, Fcgrt, Fmo1, Ftcd, Gabarap, Gadd45gip1, Ghdc, Gk, Glod5, Gls2, Gnmt, Gpat4, Grpel1, Gsta2, Gys2, Hacd2, Hal, Hao2, Herpud1, Hmga2, Hmgb1, Hmgn1, Hsd17b12, Hsd17b6, HSD3B,
Hspa8, Hspe1, Ibsp, Icam1, Igfbp2, Il6r, Immt, Inhbe, Inmt, Irf2bpl, Isca2, Itga7, Itih4, Jchain, Jtb, Kcna2, Khk, Klf15, Lage3, Lamp1, Lamtor2, Ldha, Ldhal1, Lurap1l, Macroh2a1,
Manf, Map2k5, Mfsd2a, Mgat1, Mgat3, Mrpl15, Mrpl28, Mrps24, Mrps35, Mrps5, Ndufa3, Ndufb11, Ndufb5, Ndufb7, Ndufb8, Ndufs7, Ndufv2, Net1, Ninj1, Nipsnap3a, Nlgn2, Nlrp6, Nme2, Nme3, Nop10,
Nop53, Nptxr, Nubp1, Nudt4, Os9, Osgin1, Pabir1, Papss1, Pck1, Pdcd2, Pecr, Pemt, Perp, Pfdn1, Pfdn5, Pgap6, Phb2, Pkdcc, Plbd2, Plpp2, Polg2, Polr2i, Pop5, Popdc2, Ppp1ca,
Prdx4, Prodh2, Psma1, Psma6, Psmb4, Psmb7, Psmd3, Psmd6, Psmg1, Pts, Pxmp4, Pyroxd2, Rab17, Rab5if, Rack1, Rad23b, Ran, Rarres2, Rbbp7, Rbp1, Rcbtb2, Rcl1, Rdh10, Rdh16, RGD1561181,
Rida, Rnase4, Rnaset2, Rnls, Rpl10, Rpl10a, Rpl12, Rpl23, Rpl29, Rpl32, Rpl6, Rps10, Rps11, Rps17, Rps19, Rps20, Rps3a, Rps6, Rps8, Rpsa, Sars1, Sdf2l1, Sds, Sec11a, Selenow,
Sephs2, Serpina3n, Serpind1, Sert1, Sf3b3, Slc16a1, Slc38a2, Slc38a3, Smad5, Smagp, Smco4, Snrnp25, Snrpel1, Snw1, Snx3, Snx5, Sod1, Sparc, Spp2, Sqor, Srm, Srrm2, Srsf11, Ssr2, Stap2,
Stard10, Stat3, Stbd1, Stt3b, Sult1e1, Sult2a1, Swi5, Tacr1, Tardbp, Tcp1, Tfam, Tgoln2, Thap3, Timm10, Timm13, Timm23, Timm8a1, Tmed9, Tmem11, Tmem150a, Tmem183a, Tmem205, Tmem256, Tprg1l, Tpt1,
Tram1, Trim28, Trir, Tsku, Txn1, Ugp2, UGT1A6, Uqcrh, Urah, Use1, Usp5, Vdac2, Vdac3, Vegfa, Vmp1, Vps51, Yrdc, Zfp36l1, Zfx

Gene set: 3-Methylcholanthrene-12.5 mg/kg in CMC-Rat-Liver-91d
